# NRL DEFICIENCY MOUSE GSE4051 CREEDSID GENE 262

Organism: Mus musculus
Source: Enrichr library TF Perturbations Followed by Expression
Set type: genes differentially expressed after knockdown, knockout, mutation or overexpression of the named gene
Resource: http://www.ncbi.nlm.nih.gov/geo/

Up-regulated or higher (117):
Abt1, Alyref, Ankrd50, Aph1b, Arhgap11a, Arpc4, Atp2b4, Bcl10, Borcs5, Btg2, C1qb, Ccdc73, Ccndbp1, Ccno, Cdkn2aip, Cks1b, Cnpy1, Commd7, Csgalnact1, Ctss, Cyp2e1, Ddx24, Dlx2, Dusp4, Dusp5,
Eda2r, Egr2, Epha8, Esco2, Etfb, Exosc7, Ffar4, Fkbp9, Foxg1, Gdpd3, Gem, Gngt2, Gsg1, H2ax, H2bc4, Hdac6, Heatr3, Hey1, Ier3, Ift46, Irx6, Kat5, Klf10, Klhl42, Lgals1,
Lpar6, Lrrc58, Lrrtm4, Lsm12, Lsm2, Lsm3, Lsm5, Lurap1l, Manf, Mief2, Mims2, Mkrn3, Mns1, Mrps18a, Ndufaf1, Nnat, Nrsn1, Nudt2, Ormdl3, Pcbd1, Pfn1, Pgap2, Plaat3, Plgrkt, Rbp4,
Prr3, Psmb2, Rab13, Rabac1, Ranbp1, Rcl1, Rem2, Rhob, Rnase4, Zfp36, Rnf167, Ro60, Rprm, RPS4XP3, Rps6ka6, Rsl24d1, Rtkn2, Sall1, Sall4, Sap30, Satb2, Selenok, Sft2d3, Smim3, Socs3,
Spin4, Stard3nl, Stip1, Stoml2, Tafa2, Tex26, Tle1, Tm2d1, Tmem185b, Tmem234, Tmem35a, Trhde, Trim13, Ttc5, Txnip, Ube2d1, Uqcrc1

Down-regulated or lower (315):
Aasdh Abhd14a Adamts20 Adamts4 Amph Amy1 Anapc2 Ankrd16 Ankrd33 Appl2 Arhgap33 Arhgap44 Atosb Atp5f1e Auts2 B3glct Bach2 Bag1 Bbs12 Bcs1l Bnip3 Brsk1 Bscl2 Btaf1 Cacna1d
Cadps Cbln2 Ccdc158 Ccn1 Cd200 Cdh11 Celf4 Cfap210 Chdh Chodl Ckap2 Clip3 Cntn6 Col6a1 Copz1 Cox6a1 Cox6b1 Cpsf1 Crabp1 Crmp1 Cryba1 Cryga Crygb Crygd Crym
Ctnna2 Ctnnd2 Ctr9 Cxcl14 Cyc1 Cyp46a1 Dapl1 Dkk3 Dlc1 Dlg3 Dxo Dync2h1 Dzank1 Ebf1 Egr1 Emc2 Eno3 Erich6 F2r Fam234a Fam98a Fat3 Fat4 Fezf2 Fhip2b
Firre Flot1 Fmn2 Fos Fosb Frem1 Frmd4a Fstl5 Fyco1 Gad1 Gad2 Gap43 Gca Gga3 Glra2 Gng3 Golm1 Gon4l Gp1bb Gpr135 Gpx1 Gria2 Grik3 Gripap1 Gsta4
Gtf3c3 Gucd1 Hcfc1r1 Heph Hes5 Hmmr Hps4 Hspb6 Hunk Idh3g Igfbp5 Ina Inpp5b Ipo4 Iqsec3 Isl1 Itgb8 Jakmip2 Kcnc2 Kctd15 Kifc2 Klc3 Klhdc1 Klhl29 Krabd3
Krt73 Nrl Ldhb Lhfpl6 Lin7a Lrit1 Lrp4 Lrrn3 Lrrtm1 Lss Fez1 Mab21l2 Mapk10 Mapkbp1 Mark3 Mcm3ap Meg3 Megf10 Mettl3 Miat Mien1 Morn4 Moxd1 Mpp4 Mrpl34
Mrps21 Msh6 Mterf2 Mtnr1a Mtpap Mtrf1l Naxd Ndrg4 Ndufa1 Ndufs2 Nefl Nefm Negr1 Neurog2 Nhlh2 Ninl Nipsnap1 Nr2e3 Nrbp2 Nrcam Nsg2 Nyap1 Olfm1 Opn1sw Pacsin2
Pam16 Park7 Paupar Pcdh7 Pcdh8 Pde1b Pde6h Pde8b Peg10 Pgbd5 Phc1 Pip4p1 Pitrm1 Plekha6 Plekhb1 Plekhd1 Plekhg2 Pnpla3 Pnpla7 Polr2i Polrmt Pou4f1 Pou4f2 Ppa1 Ppa2
Ppp1r13b Ppp1r14c Ppp1r21 Ppp2r2c Prim1 Primpol Prkar2b Pkd1 Psd2 Psmc4 Qrsl1 Rab33a Rabep2 Rai2 Ralyl Rbp3 Rbpms Rbpms2 Reck Reep1 Rexo4 Rfwd3 Rgl2 Rgs4 Rims1
Rmnd5b Rnf145 Rnf185 Sag Rorb Rp1 Rpgr Rtbdn Rtn1 Runx1t1 S1pr3 Sbk1 Scarb1 Scrib Scrt2 Sez6l Sfi1 Sh3bgrl3 Sh3yl1 Sharpin Sirt2 Sirt7 Slc18a2 Slc18b1 Slc2a3
Slc35f1 Slc6a1 Slirp Snhg11 Snhg14 Snord104 Snrpe Spata1 Sptan1 Sqle Srebf1 Srrt St18 St6gal2 St8sia2 Stk11ip Stmn2 Stmn4 Sulf2 Synpr Syt4 Szt2 Tafa3 Tars3 Tbc1d24
Tbc1d2b Tbcd Tecpr2 Tenm4 Tfap2a Tfap2b Tfap2c Tjp1 Tmc4 Tmem130 Tmem18 Tmem223 Tmem87a Tnfsf9 Tox4 Trim39 Trip6 Tsen2 Tspyl4 Tubb2a Tubb4a Ubc Ubl7 Uchl1 Unc80
Uxt Vopp1 Vps16 Wbp2 Wdfy2 Wdr11 Xist Yars2 Ypel4 Zfand2a Zfhx2 Zfyve26 Zmiz2 Zmym6 Zscan18

Study: GSE4051
